LJP008 A375 24H-azacitidine-10
Homo sapiens, Enrichr library LINCS L1000 Chem Pert

Set type: genes differentially expressed after treatment with a drug or compound
Resource: https://clue.io/

Up-regulated or higher (113):
- FABP5 (fatty acid binding protein 5)
- SLPI (secretory leukocyte peptidase inhibitor)
- CARS1 (cysteinyl-tRNA synthetase 1)
- XIST (X inactive specific transcript)
- EPHA4 (EPH receptor A4)
- KRT14 (keratin 14)
- MLPH (melanophilin)
- NTRK2 (neurotrophic receptor tyrosine kinase 2)
- LMO4 (LIM domain only 4)
- KRT6A (keratin 6A)
- HOMER3 (homer scaffold protein 3)
- STC2 (stanniocalcin 2)
- ASNS (asparagine synthetase (glutamine-hydrolyzing))
- MYBPC1 (myosin binding protein C1)
- CTH (cystathionine gamma-lyase)
- NIBAN1 (niban apoptosis regulator 1)
- ASS1 (argininosuccinate synthase 1)
- RUNX3 (RUNX family transcription factor 3)
- PPP1R15A (protein phosphatase 1 regulatory subunit 15A)
- CEBPG (CCAAT enhancer binding protein gamma)
- NID2 (nidogen 2)
- CD55 (CD55 molecule (Cromer blood group))
- GPRC5A (G protein-coupled receptor class C group 5 member A)
- ATM (ATM serine/threonine kinase)
- BASP1 (brain abundant membrane attached signal protein 1)
- NR4A3 (nuclear receptor subfamily 4 group A member 3)
- TPBG (trophoblast glycoprotein)
- OXSR1 (oxidative stress responsive kinase 1)
- MUC16 (mucin 16, cell surface associated)
- IFI44L (interferon induced protein 44 like)
- KDM6A (lysine demethylase 6A)
- DACH1 (dachshund family transcription factor 1)
- OAS2 (2'-5'-oligoadenylate synthetase 2)
- KRT6B (keratin 6B)
- PMAIP1 (phorbol-12-myristate-13-acetate-induced protein 1)
- DUSP10 (dual specificity phosphatase 10)
- GREM1 (gremlin 1, DAN family BMP antagonist)
- KRT7 (keratin 7)
- ARHGEF2 (Rho/Rac guanine nucleotide exchange factor 2)
- SCGB1D2 (secretoglobin family 1D member 2)
- STEAP1 (STEAP family member 1)
- DEPTOR (DEP domain containing MTOR interacting protein)
- GPATCH8 (G-patch domain containing 8)
- SERPINB5 (serpin family B member 5)
- EFNB2 (ephrin B2)
- KLF5 (KLF transcription factor 5)
- PTP4A1 (protein tyrosine phosphatase 4A1)
- GEM (GTP binding protein overexpressed in skeletal muscle)
- GALNT3 (polypeptide N-acetylgalactosaminyltransferase 3)
- PI3 (peptidase inhibitor 3)
- KRT16 (keratin 16)
- SCGB2A2 (secretoglobin family 2A member 2)
- FGL2 (fibrinogen like 2)
- PSAT1 (phosphoserine aminotransferase 1)
- SLC7A1 (solute carrier family 7 member 1)
- SCGB2A1 (secretoglobin family 2A member 1)
- YARS1 (tyrosyl-tRNA synthetase 1)
- EHF (ETS homologous factor)
- ZNHIT6 (zinc finger HIT-type containing 6)
- NEDD4L (NEDD4 like E3 ubiquitin protein ligase)
- BTG3 (BTG anti-proliferation factor 3)
- SPRR1A (small proline rich protein 1A)
- F3 (coagulation factor III, tissue factor)
- IGKV4-1 (immunoglobulin kappa variable 4-1)
- CEBPB (CCAAT enhancer binding protein beta)
- UPP1 (uridine phosphorylase 1)
- DYRK3 (dual specificity tyrosine phosphorylation regulated kinase 3)
- CCNB1IP1 (cyclin B1 interacting protein 1)
- CSTA (cystatin A)
- RCAN1 (regulator of calcineurin 1)
- GADD45A (growth arrest and DNA damage inducible alpha)
- SLC7A11 (solute carrier family 7 member 11)
- SARS1 (seryl-tRNA synthetase 1)
- IFI6 (interferon alpha inducible protein 6)
- EDN3 (endothelin 3)
- FOSL2 (FOS like 2, AP-1 transcription factor subunit)
- LIPG (lipase G, endothelial type)
- CREM (cAMP responsive element modulator)
- ARMCX3 (armadillo repeat containing X-linked 3)
- GFPT1 (glutamine--fructose-6-phosphate transaminase 1)
- EGR1 (early growth response 1)
- DDIT3 (DNA damage inducible transcript 3)
- DTNA (dystrobrevin alpha)
- LARP6 (La ribonucleoprotein 6, translational regulator)
- SNAI2 (snail family transcriptional repressor 2)
- RSAD2 (radical S-adenosyl methionine domain containing 2)
- LY6D (lymphocyte antigen 6 family member D)
- S100A2 (S100 calcium binding protein A2)
- WARS1 (tryptophanyl-tRNA synthetase 1)
- IFRD1 (interferon related developmental regulator 1)
- ARMCX2 (armadillo repeat containing X-linked 2)
- TUFT1 (tuftelin 1)
- ATF3 (activating transcription factor 3)
- GSTM3 (glutathione S-transferase mu 3)
- XBP1 (X-box binding protein 1)
- CXCL13 (C-X-C motif chemokine ligand 13)
- TSC22D3 (TSC22 domain family member 3)
- ODR4 (odr-4 GPCR localization factor homolog)
- SNCAIP (synuclein alpha interacting protein)
- ATF4 (activating transcription factor 4)
- KLF4 (KLF transcription factor 4)
- IL1RN (interleukin 1 receptor antagonist)
- CHAC1 (ChaC glutathione specific gamma-glutamylcyclotransferase 1)
- RNMT (RNA guanine-7 methyltransferase)
- MUC5B (mucin 5B, oligomeric mucus/gel-forming)
- THBD (thrombomodulin)
- CXADR (CXADR cell adhesion molecule)
- ODC1 (ornithine decarboxylase 1)
- DNAJB9 (DnaJ heat shock protein family (Hsp40) member B9)
- CDKN1A (cyclin dependent kinase inhibitor 1A)
- SLC3A2 (solute carrier family 3 member 2)
- KRT17 (keratin 17)
- HERPUD1 (homocysteine inducible ER protein with ubiquitin like domain 1)

Down-regulated or lower (106):
- HSPA1A (heat shock protein family A (Hsp70) member 1A)
- RNF130 (ring finger protein 130)
- STMN1 (stathmin 1)
- SLC6A8 (solute carrier family 6 member 8)
- ALOX5 (arachidonate 5-lipoxygenase)
- ABHD2 (abhydrolase domain containing 2, acylglycerol lipase)
- AMACR (alpha-methylacyl-CoA racemase)
- SERPINA3 (serpin family A member 3)
- MAOB (monoamine oxidase B)
- SNX10 (sorting nexin 10)
- TACC1 (transforming acidic coiled-coil containing protein 1)
- S100A4 (S100 calcium binding protein A4)
- MLEC (malectin)
- TCTN1 (tectonic family member 1)
- IPO13 (importin 13)
- NR2F2 (nuclear receptor subfamily 2 group F member 2)
- AGT (angiotensinogen)
- PRKCA (protein kinase C alpha)
- MAN1A1 (mannosidase alpha class 1A member 1)
- ANPEP (alanyl aminopeptidase, membrane)
- EIF4G1 (eukaryotic translation initiation factor 4 gamma 1)
- TYMS (thymidylate synthetase)
- KCNMA1 (potassium calcium-activated channel subfamily M alpha 1)
- LAMB1 (laminin subunit beta 1)
- OSBPL10 (oxysterol binding protein like 10)
- POLE2 (DNA polymerase epsilon 2, accessory subunit)
- MCAM (melanoma cell adhesion molecule)
- SERPINE2 (serpin family E member 2)
- CD74 (CD74 molecule)
- ITGB5 (integrin subunit beta 5)
- WDTC1 (WD and tetratricopeptide repeats 1)
- LGALS3BP (galectin 3 binding protein)
- IQGAP1 (IQ motif containing GTPase activating protein 1)
- VCAM1 (vascular cell adhesion molecule 1)
- SERPINF1 (serpin family F member 1)
- PGM1 (phosphoglucomutase 1)
- TMT1A (thiol methyltransferase 1A)
- KIF20A (kinesin family member 20A)
- ATP1B1 (ATPase Na+/K+ transporting subunit beta 1)
- HSPB8 (heat shock protein family B (small) member 8)
- KDELR2 (KDEL endoplasmic reticulum protein retention receptor 2)
- ALDOC (aldolase, fructose-bisphosphate C)
- CBX3 (chromobox 3)
- CRYZ (crystallin zeta)
- B3GNT1
- NID1 (nidogen 1)
- DNM1 (dynamin 1)
- NEFL (neurofilament light chain)
- CALM3 (calmodulin 3)
- DHFR (dihydrofolate reductase)
- TF (transferrin)
- BNIP3 (BCL2 interacting protein 3)
- S100A10 (S100 calcium binding protein A10)
- ADAM9 (ADAM metallopeptidase domain 9)
- SLC3A1 (solute carrier family 3 member 1)
- PNMA8A (PNMA family member 8A)
- GSN (gelsolin)
- TIMP3 (TIMP metallopeptidase inhibitor 3)
- DHRS3 (dehydrogenase/reductase 3)
- ITGAV (integrin subunit alpha V)
- SPARC (secreted protein acidic and cysteine rich)
- SYNM (synemin)
- CYP1B1 (cytochrome P450 family 1 subfamily B member 1)
- C1QL1 (complement C1q like 1)
- SLC5A3 (solute carrier family 5 member 3)
- PLOD2 (procollagen-lysine,2-oxoglutarate 5-dioxygenase 2)
- PCP4 (Purkinje cell protein 4)
- AZGP1 (alpha-2-glycoprotein 1, zinc-binding)
- NRCAM (neuronal cell adhesion molecule)
- PRUNE2 (prune homolog 2 with BCH domain)
- TUBA1A (tubulin alpha 1a)
- CCN2 (cellular communication network factor 2)
- SLC2A5 (solute carrier family 2 member 5)
- KIF14 (kinesin family member 14)
- HSD17B11 (hydroxysteroid 17-beta dehydrogenase 11)
- LYZ (lysozyme)
- TRIM9 (tripartite motif containing 9)
- CFI (complement factor I)
- SPOCK1 (SPARC (osteonectin), cwcv and kazal like domains proteoglycan 1)
- SLC26A2 (solute carrier family 26 member 2)
- IGFBP2 (insulin like growth factor binding protein 2)
- MXD4 (MAX dimerization protein 4)
- ETFB (electron transfer flavoprotein subunit beta)
- NME4 (NME/NM23 nucleoside diphosphate kinase 4)
- NAP1L1 (nucleosome assembly protein 1 like 1)
- CCNG1 (cyclin G1)
- HSP90AA1 (heat shock protein 90 alpha family class A member 1)
- ERBB3 (erb-b2 receptor tyrosine kinase 3)
- GPX3 (glutathione peroxidase 3)
- SORL1 (sortilin related receptor 1)
- NBL1 (NBL1, DAN family BMP antagonist)
- WWTR1 (WW domain containing transcription regulator 1)
- HSPB1 (heat shock protein family B (small) member 1)
- BHMT2 (betaine--homocysteine S-methyltransferase 2)
- TM9SF3 (transmembrane 9 superfamily member 3)
- CKB (creatine kinase B)
- GSTT1 (glutathione S-transferase theta 1)
- DAG1 (dystroglycan 1)
- TOP2A (DNA topoisomerase II alpha)
- APLP2 (amyloid beta precursor like protein 2)
- TM2D3 (TM2 domain containing 3)
- SOD1 (superoxide dismutase 1)
- CRYAB (crystallin alpha B)
- MLLT11 (MLLT11 transcription factor 7 cofactor)
- LBR (lamin B receptor)
- CAPZB (capping actin protein of muscle Z-line subunit beta)
